Gene list: CRCGN011_HEPG2_24H:B06
Species: Homo sapiens
Database: Harmonizome dataset Carcinogenome Chemical Perturbation Carcinogenicity Signatures
Description: DMSO perturbation at 24 h in HEPG2 (Carcinogenome)
Set type: small molecule perturbation
Association: gene-small molecule perturbation associations by differential expression of gene following small molecule perturbation
Measurement: gene expression by L1000 assay

Increased expression (41):
CHMP6, PNKP, GPATCH8, ATP11B, MNAT1, CCDC92, STIMATE, PPARG, EPN2, TIAM1, EPHB2, FZD7, NUDT9, ABHD6, P4HTM, FASTKD5, NOSIP, PRR15L, AUH, CCNF, PSMA3, NSD2, PLEKHJ1, ADH5, RAP1GDS1,
PPA2, PRPSAP2, BAD, TCF12, CREB1, SOBP, TRIT1, TRAF1, TRAPPC11, SMIM40, LAP3, BAX, ZDHHC6, RNF5, USP24, IGFBP2

Decreased expression (39):
ADI1, CCNB1, CNDP2, SLC7A5, TLCD3A, HAT1, WASHC4, GNAS, SUPV3L1, MAPK13, PCNA, ARID5B, ATP6V1D, TUBA3C, RFC2, COPG1, MTA1, TUBA3E, ACAA1, PYCR1, HLA-DMA, ATP6V0D1, EIF3L, KDM8, LALBA,
TOM1, NAGK, DNASE2, AMPD2, SECTM1, BZW2, RAB8A, RNF167, SMARCD2, ADAM2, MATK, CD82, CHMP1A, PODNL1
